# MCF7 ROXADUSTAT 10UM 24H

Organism: Homo sapiens
Source: Enrichr library Sciplex Drug Perturbation Signatures 2025
Set type: genes differentially expressed after treatment with a drug or compound
Resource: https://jaspar.elixir.no/

Up-regulated or higher (499):
ABCC1, ABCC5, ABI2, ABL2, ABTB2, ACAP2, ACLY, ACOX1, ACSL3, ACVR1B, ADAMTS19, AGAP1, AGGF1, AK4, AMZ1, ANK3, ANKRD17, ANO10, AOPEP, AP1B1, AP3B1, APBB2, APEX1, APRT, ARF4,
ARFGEF2, ARHGAP12, ARID1B, ARID3A, ARIH2, ARL15, ARMC9, ARMH4, ARPC4-TTLL3, ARRB1, ARTN, ATAD2B, ATG14, ATOSA, ATP1B1, ATP6V0A1, ATP6V0B, ATP6V0E1, ATP6V1A, ATRAID, ATXN3, ATXN7, AUP1, B2M, B3GALNT1,
B4GALT1, BASP1, BBX, BCKDK, BCL2, BID, BIRC6, BNIP3, BNIP3L, BTAF1, BTN3A3, CAB39, CABLES1, CACUL1, CADM1, CALM2, CALML5, CALU, CAP1, CAPZB, CASK, CBFA2T2, CBFA2T3, CCDC6, CCN5,
CCND1, CCND3, CCNK, CD151, CD164, CDC42BPB, CDK19, CDYL2, CENPB, CFDP1, CHST15, CKS2, CLDN3, CLDN4, CLIC4, CMTM8, COBL, COL4A5, COL4A6, COPG1, COX4I1, CSNK2A2, CST3, CTNNA3, CTSA,
CTSB, CTSD, CUL3, CUTA, CXCL14, CYB5D2, DAAM1, DAD1, DARS1, DCAF5, DCDC2, DCTN4, DDX52, DENND4A, DGKH, DICER1, DIP2B, DMWD, DNMBP, DOCK6, DPAGT1, DPYD, DSCAM, DSTN, EBPL,
ECHDC2, EEF2, EEIG2, EGLN1, EIF2AK3, EIF3B, EIF3K, ELAPOR1, ENC1, ENO1, EPB41L4A, ERC2, ERP29, ESYT2, ETV6, EVL, EXOC4, EXOSC6, EYA2, FAF2, FAM117B, FAM120C, FAM149B1, FAM162A, FAM168A,
FANK1, FBXL20, FBXO34, FCSK, FGF13, FKBP15, FLNB, FN1, FNDC3B, FOXP1, FTSJ3, FUT8, GALC, GAPDH, GBE1, GGA2, GID8, GNAS, GNPDA1, GNPNAT1, GNS, GOLGA4, GOLM2, GPBP1, GPRC5A,
GRAMD1A, GTF2IRD1, GTF3C5, GYS1, HACD2, HACD3, HACL2, HADHB, HBS1L, HDAC4, HECTD1, HECW2, HELZ, HERC4, HLA-E, HM13, HMGCS1, HOMER1, HS2ST1, HSPB1, IFI6, IGFBP5, IMMP2L, IRF2BPL, ITGB4,
JUP, KAT5, KCNK1, KDM2A, KDM3A, KDM4C, KDM5B, KDM7A, KHDC4, KIAA0319L, KIAA1217, KRT19, KRT8, LAMA5, LARGE1, LARS2, LDHA, LDLRAD4, LGALS3, LGALS3BP, LMNB1, LOC102724023, LOC112694756, LRIF1, LRP10,
LRP1B, LRRFIP1, MACF1, MACROD1, MALRD1, MAP4K3, MAVS, MBNL2, MBOAT1, MBTD1, MBTPS1, MCL1, MCM3AP, MED12, MIDEAS, MINK1, MIPOL1, MLPH, MORF4L2, MRPS2, MRPS23, MSI2, MSMB, MTMR4, MTREX,
MTSS1, MYCBP2, MYH14, MYH9, MYL6, MYO16, MYO9A, MYOF, MZT2A, NAALADL2, NADSYN1, NAV1, NBEA, NBPF15, NCAM2, NDRG1, NDUFAF6, NEBL, NEDD9, NEK7, NFAT5, NFATC3, NFE2L2, NHERF1, NHSL3,
NINJ1, NOL10, NOL9, NPAS3, NR4A1, NRCAM, NRP1, NSMCE2, NUAK1, NUCB1, OASL, OGA, OGG1, ORC5, OST4, P4HA1, PABPC1, PACS1, PARD6B, PATJ, PAWR, PBX1, PDE8A, PDPR, PDZRN3,
PFKFB4, PFKP, PGK1, PHF20, PHIP, PHPT1, PKM, PKNOX1, PKP4, PLCXD3, PLEC, PLSCR1, PLXDC2, PODXL, POLH, POLK, POLM, POM121, PPDPF, PPM1A, PPP2R5A, PRDM6, PRELID1, PRELID2, PRKAR1A,
PRNP, PRRC2C, PRSS8, PSMA3, PSMD4, PSME1, PSME4, PTPRA, PTPRF, PTPRG, PUM3, RAB10, RAB3D, RAB3GAP2, RAB6A, RALGAPA2, RAP1B, RAPH1, RASSF8, RBFOX2, RBM33, RBM47, RC3H2, REEP5, REV3L,
RFX3, RGS6, RLF, RNASE12, RNF111, RNF115, RNF19A, RPL14, RPL15, RPL18, RPL18A, RPL28, RPL29, RPL30, RPL37A, RPLP0, RPLP1, RPS12, RPS14, RPS17, RPS18, RPS19, RPS21, RPS27, RPS29,
RPS5, RTN3, SACK1B, SAMTOR, SASH1, SCRN1, SCYL1, SEM1, SERINC5, SETX, SF3B3, SGCG, SH3BGRL, SHANK2, SHISA9, SINHCAF, SLC22A15, SLC25A25, SLC35B1, SLC38A10, SLC44A2, SLC4A7, SLX4IP, SMAD3, SMC5,
SMIM14, SMIM7, SNX29, SNX9, SP100, SPIRE2, SPRED2, SPTBN1, SPTBN2, SPTLC2, SQSTM1, SRP14, ST3GAL1, ST6GALNAC2, STARD13, STAU2, STC2, STK10, STK39, STX8, STYX, STYXL1, SUMO2, SUSD6, TACSTD2,
TANC2, TANK, TAOK3, TBC1D5, TBCE, TBK1, TCF25, TENM3, TESK2, TFF1, TFF3, THRAP3, TJP1, TMBIM6, TMEM164, TMEM184B, TMSB10, TNPO2, TNRC18, TOM1L2, TPD52, TPI1, TPM4, TRAP1, TRIM44,
TRIM56, TRPC4AP, TRPS1, TSPAN31, TTC27, TTC3, TUBB4B, TYW1B, UBE2B, UBE2E2, UBXN2A, ULK1, USP3, VAC14, VEZT, VGLL4, VIPAS39, VKORC1, VPS28, VPS35L, VPS45, VPS72, VSIG10, WDR12, WIPF1,
XBP1, XIAP, XPC, YAP1, YWHAQ, YWHAZ, ZCCHC7, ZDHHC7, ZFHX3, ZFP64, ZFYVE21, ZKSCAN1, ZMYM5, ZMYND8, ZNF100, ZNF292, ZNF3, ZNF367, ZNF398, ZNF703, ZNF780B, ZNF782, ZNRF1, ZSWIM5

Down-regulated or lower (498):
H3-3B, SET, GPHN, MUC1, ARHGEF28, SBNO1, ATAD2, RNF168, UBE2H, HSPD1, DLG1, VAV2, PHF12, SMC4, EZR, ITGB1, YWHAB, CEP350, NCOA6, PPM1H, ZFAND3, UBE2D2, SAMD4B, SND1, RABEP1,
TTF2, TRIM37, KIF1B, THSD4, NLK, ADARB1, FAM120A, WDR45, GNGT1, KMT2C, PHTF1, MKI67, CBL, CBX3, MAST4, PALS1, ATP1A4, SMARCD2, GATAD2A, SYT1, AHCTF1, SRGAP2, SLC9A7, CENPF, TNPO1,
CADPS2, NFATC2IP, ARIH1, EPRS1, TPD52L1, DDX46, SDK1, CENPN, CALCR, DDX42, LLGL2, PSMD2, VDAC2, SAP130, RPS6, DLGAP5, TPT1, CDYL, RPRD1A, CUX1, SAMD12, SLC39A6, CLSTN2, JMJD1C, SUMF1,
TGFB2, CNKSR3, PPHLN1, HSDL2, AGR2, PTP4A2, SMG7, PDIA6, GAS2L3, KIF13A, RALGPS1, AKAP1, SLC6A14, MFSD11, SLC16A7, VTI1A, SOS1, ZMYM2, PKN2, LRCH1, RFWD3, BRIP1, SON, ECPAS, DHX9,
ATXN1, MCM7, RAPGEF2, SPTSSB, TBC1D16, INO80, PPP2R5E, DYNC1H1, CD276, TBCA, TOPBP1, MSL2, RPL7A, EIF3A, POTEF, NXNL2, CDK5RAP2, CENPP, CCDC170, SMG6, ACTN1, ASAP1, MGP, LIMK2, SETD2,
LYPD6B, CHEK2, ADAR, HSP90AB1, LPP, ANKRD11, TNRC6C, EPB41, MAGI3, MPG, SYCP2, SETD1B, HUWE1, ABR, PRPF3, SLC23A1, FKBP8, ATRX, ANKS1B, ZZZ3, EIF2B3, PLEKHA7, ZFAND6, AKAP9, ZBTB7A,
PUM1, CHD4, DIAPH1, TOP2A, TUBA1B, BCAS4, UTRN, PTPRK, GATA3, RDX, ZC3HAV1, RNF24, HECTD4, CYP1B1, LRCH3, CEP104, TMSB4X, ZNF638, ESR1, LRBA, HDLBP, AHCYL2, RPL6, TPX2, NOS1AP,
SHROOM3, GLRX3, GAN, TRA2A, RPN1, PTPN1, GOLGB1, SYNE2, COMMD10, NUDCD3, PPP1R12A, ILF3, ZC3H18, GSPT1, RAB8A, ZMIZ1, KDM3B, UBE4B, RPL5, CBX5, TRIM33, TET2, NT5C2, PSMD12, RAB33B,
SIPA1L3, KDELR2, TRIP12, GTF3C4, ASCC3, MLEC, KMT2A, SCAMP2, MPHOSPH8, SF3B1, FBXL17, SCD, TMEM178B, PRKCE, TMEM184A, TM9SF4, KIAA0232, ASPM, FGF12, HERC2, PGR, XPO6, RNF216, DCAF7, DDB1,
ARPC2, RPRD2, HADHA, MACC1, ZNF217, PBX3, GRB2, MYBL2, KPNB1, SRSF11, PUM2, TAX1BP1, CCNI, BPTF, DST, PARD3, GPC6, ZNRF3, AGAP3, TMX1, RHOBTB3, IER3, CSDE1, ATG7, GREB1,
SMG5, CCAR1, MZT2B, AGO2, G3BP1, RCOR1, DEK, PRKCA, SLC12A2, BMP7, NR6A1, ITM2B, SQLE, MTDH, TUG1, RARS2, CCDC47, UBE2K, NCKAP1, NUCKS1, CHD6, CYB561, HNRNPU, ARHGAP35, MEF2A,
MYBL1, PTBP3, HNRNPUL1, POC1B, THRB, SPIRE1, AP2S1, TACC2, AHNAK, GOLGA3, TUBB, NCOA2, STT3B, TAF3, NCOA3, KIF14, DHX36, LTBP1, EHMT1, ATP6AP1, SULF2, NCAPG2, TENT2, UGDH, ARID1A,
VCP, RSRC2, ZCCHC8, VKORC1L1, BRCA1, FBXL18, HERC1, CEP78, SUPT16H, GPR107, TKT, ACTN4, SYTL2, SAPCD2, GABPB2, PEBP1, SCMH1, SLC35E1, NKTR, CRYBG1, EIF4G1, MAGT1, BMPR1A, LONRF2, TMCC1,
GSK3B, PITPNC1, HSP90AA1, PRC1, NEO1, SCAF11, NFATC2, ZNF652, GLG1, ADCY1, NRIP1, HNRNPAB, TCF12, SLC1A5, JARID2, RPS4X, KCNK6, SENP5, MYO6, RAD18, RPS2, PCNT, TMEM245, DLG5, HELLS,
PAPOLA, TASOR2, NUFIP2, GLO1, SEPTIN6, AREG, AKAP13, ANKRD28, SLC2A13, ANKLE2, TATDN1, NOXA1, CD81, TRIP11, LRRFIP2, NRG3, GINS2, BAZ1B, PAXIP1, MARK3, CTCF, PTEN, PPM1G, UBQLN1, KRCC1,
PMEPA1, FRYL, RERG, INPP4B, RABL6, SENP6, MICU1, SPOP, DNAJC1, GNAQ, SMARCA4, USP25, ACTG1, SRSF4, ATP9A, ADNP, PRKDC, KPNA1, RTN4RL1, ELP2, HIVEP3, SUGP2, MED13, ATXN10, MCCC1,
NHSL1, EIF4G2, WWOX, AURKA, CLTC, SERBP1, TLK2, CHLSN, BRI3BP, CSNK1D, PHF3, TPR, YWHAE, KHDRBS1, MED13L, LRRC58, CHCHD3, RRBP1, MRTFB, TBC1D9, PPM1L, HMCN1, CACNG4, FNBP1, FASN,
IWS1, TBL1XR1, GRN, RACK1, VPS13D, LIN52, SIL1, FOXK2, STK24, TOP3A, CAMSAP2, ATP5F1A, KIAA1958, FGD4, PHACTR2, NUP98, TMEM131, SKA2, DIDO1, IQGAP1, HMGB1, LDLRAD3, SMIM44, RBBP6, BCAS3,
REPS1, CDKL1, TEAD1, TRIO, GFRA1, TRIQK, MAP4K5, GRHL2, COP1, TBL1X, PAICS, PPA2, ZDHHC20, APPBP2, RPS8, FANCA, IGF1R, SPPL2A, LRIG1, CCT3, ATMIN, NUDT3, CLINT1, MSH6, THOC2,
KAZN, MRPS11, NPLOC4, WAPL, GK5, BCAS1, DHDDS, RABGAP1, PCBP3, ATXN7L1, SRRM2, MUSK, RAD23B, ANAPC5, GALK2, FANCC, SRP72, EPCAM, PPP1R10, NPDC1, DNAJC5, KRT18, CANX
